# CPC017 SKB 24H-nadolol-10.0

Organism: Homo sapiens
Source: Enrichr library LINCS L1000 Chem Pert
Set type: genes differentially expressed after treatment with a drug or compound
Resource: https://clue.io/

Up-regulated or higher (106):
- ABCA6 (ATP binding cassette subfamily A member 6)
- ACKR4 (atypical chemokine receptor 4)
- ADAM20 (ADAM metallopeptidase domain 20)
- ADAMTS6 (ADAM metallopeptidase with thrombospondin type 1 motif 6)
- ADCK2 (aarF domain containing kinase 2)
- ALDH1A2 (aldehyde dehydrogenase 1 family member A2)
- ARHGAP28 (Rho GTPase activating protein 28)
- ATG10 (autophagy related 10)
- ATP8B2 (ATPase phospholipid transporting 8B2)
- AXIN1 (axin 1)
- BAZ2A (bromodomain adjacent to zinc finger domain 2A)
- BCKDHB (branched chain keto acid dehydrogenase E1 subunit beta)
- BNC2 (basonuclin zinc finger protein 2)
- CA14 (carbonic anhydrase 14)
- CAPN3 (calpain 3)
- CDC42BPA (CDC42 binding protein kinase alpha)
- CDK10 (cyclin dependent kinase 10)
- CHRNA2 (cholinergic receptor nicotinic alpha 2 subunit)
- CNPPD1 (cyclin Pas1/PHO80 domain containing 1)
- CRYGC (crystallin gamma C)
- DAXX (death domain associated protein)
- DLD (dihydrolipoamide dehydrogenase)
- DNAH3 (dynein axonemal heavy chain 3)
- DOCK9 (dedicator of cytokinesis 9)
- DTNA (dystrobrevin alpha)
- ECEL1 (endothelin converting enzyme like 1)
- EIF3G (eukaryotic translation initiation factor 3 subunit G)
- ERC2 (ELKS/RAB6-interacting/CAST family member 2)
- FAM149B1 (family with sequence similarity 149 member B1)
- GAPVD1 (GTPase activating protein and VPS9 domains 1)
- GNL3L (G protein nucleolar 3 like)
- HAVCR1 (hepatitis A virus cellular receptor 1)
- HSP90B1 (heat shock protein 90 beta family member 1)
- IGFBP1 (insulin like growth factor binding protein 1)
- IL27RA (interleukin 27 receptor subunit alpha)
- IQGAP1 (IQ motif containing GTPase activating protein 1)
- ITGA4 (integrin subunit alpha 4)
- ITIH3 (inter-alpha-trypsin inhibitor heavy chain 3)
- KAT7 (lysine acetyltransferase 7)
- KCNN2 (potassium calcium-activated channel subfamily N member 2)
- LDLR (low density lipoprotein receptor)
- LGMN (legumain)
- LHCGR (luteinizing hormone/choriogonadotropin receptor)
- LIMK2 (LIM domain kinase 2)
- MMP1 (matrix metallopeptidase 1)
- MMP2 (matrix metallopeptidase 2)
- MPP3 (MAGUK p55 scaffold protein 3)
- MROH9 (maestro heat like repeat family member 9)
- NDUFS3 (NADH:ubiquinone oxidoreductase core subunit S3)
- NOP14-AS1 (NOP14 antisense RNA 1)
- NPEPL1 (aminopeptidase like 1)
- NPRL3 (NPR3 like, GATOR1 complex subunit)
- NQO2 (N-ribosyldihydronicotinamide:quinone dehydrogenase 2)
- NRP1 (neuropilin 1)
- NRXN2 (neurexin 2)
- NUCB2 (nucleobindin 2)
- OGFRL1 (opioid growth factor receptor like 1)
- PEBP1 (phosphatidylethanolamine binding protein 1)
- PLCB3 (phospholipase C beta 3)
- PLP1 (proteolipid protein 1)
- PLS3 (plastin 3)
- PLSCR2 (phospholipid scramblase 2)
- PLXDC1 (plexin domain containing 1)
- PLXNA1 (plexin A1)
- PLXNB1 (plexin B1)
- PODXL (podocalyxin like)
- POLR2J (RNA polymerase II subunit J)
- POLR3F (RNA polymerase III subunit F)
- POP5 (POP5 ribonuclease P/MRP subunit)
- PPP1R14B (protein phosphatase 1 regulatory inhibitor subunit 14B)
- PRX (periaxin)
- PSIP1 (PC4 and SRSF1 interacting protein 1)
- PTMA (prothymosin alpha)
- PTPN6 (protein tyrosine phosphatase non-receptor type 6)
- REEP4 (receptor accessory protein 4)
- RFPL2 (ret finger protein like 2)
- RFX1 (regulatory factor X1)
- RHOV (ras homolog family member V)
- RIMS2 (regulating synaptic membrane exocytosis 2)
- RNASEH2A (ribonuclease H2 subunit A)
- RPA1 (replication protein A1)
- RPL23AP7 (ribosomal protein L23a pseudogene 7)
- RPL31 (ribosomal protein L31)
- RREB1 (ras responsive element binding protein 1)
- SERPINB3 (serpin family B member 3)
- SFN (stratifin)
- SLC17A2 (solute carrier family 17 member 2)
- SLC22A1 (solute carrier family 22 member 1)
- SLC29A1 (solute carrier family 29 member 1 (Augustine blood group))
- SLC30A10 (solute carrier family 30 member 10)
- SLC35E2A (solute carrier family 35 member E2A (pseudogene))
- SLC38A6 (solute carrier family 38 member 6)
- SLC38A7 (solute carrier family 38 member 7)
- SLC3A2 (solute carrier family 3 member 2)
- SNAPC3 (small nuclear RNA activating complex polypeptide 3)
- SOD2 (superoxide dismutase 2)
- SPDEF (SAM pointed domain containing ETS transcription factor)
- SPINK2 (serine peptidase inhibitor Kazal type 2)
- SPPL2B (signal peptide peptidase like 2B)
- SQLE (squalene epoxidase)
- SRC (SRC proto-oncogene, non-receptor tyrosine kinase)
- SRGN (serglycin)
- SRPK3 (SRSF protein kinase 3)
- SSTR3 (somatostatin receptor 3)
- ULK2 (unc-51 like autophagy activating kinase 2)
- ZNF862 (zinc finger protein 862)

Down-regulated or lower (134):
CDHR1, RARB, KRT10, ATG9A, NPBWR2, PMPCA, APOOL, NR0B2, DPYD, DHRS2, ATG3, ASGR2, LINC00588, CACNB1, EPHA7, TAF4, GP2, LIN7A, ACOX1, DRAM1, DDX28, DYRK2, PCLAF, CALCRL, NFE2L2,
DDX19A, CHRNG, CHEK1, ABCF3, AFF1, QTGAL, LAMA3, PTGER4, PDGFRL, CDK2, ZPBP, NRF1, ZZEF1, ACAP1, CCND1, EPS8, CSF2RA, BIRC2, DSCR4, NTRK2, BRD4, CD53, TXNDC9, RBM6, EXOC1,
MLLT11, CDC14B, CAV1, PNLIPRP2, GJB3, ACAN, ZNF839, ZNF783, SGF29, NAXD, POLR1HASP, PTK2B, ZYX, CREB3L1, TMEM109, CCDC106, IKBKE, CASP3, DLEC1, MRPS2, RAP1GAP, DPT, ARFIP2, BMP7, AP1M2,
RAB27A, BCAN, CD55, BMP3, ADCY2, GPAA1, APOC4, NHLRC2, PRB1, HDC, ALX3, APOE, PLK1, CERS4, NKAPD1, VPS28, USP1, ADSS2, LAMB4, FSTL3, ZNHIT2, DOCK6, NR0B1, NUP133, ATXN2L,
ENPP1, EXTL1, CLEC11A, ZNHIT6, ZSCAN16, ZNHIT3, XPNPEP2, ASB4, SSBP2, HNRNPH2, MAPKBP1, CAV2, ZNF79, DDX27, ZSCAN12, BFSP1, ZMIZ1, RAB3GAP1, COL8A1, NR2F6, DOCK2, AIRIM, PMP22, ITGB3, ST3GAL6,
ALOX5AP, ZP2, RBM15B, TESK1, ANXA11, B9D2, TMEM230, PLEKHJ1, ATP2B1
